CPC013 A549 24H-BRD-K86761848-10.0
Homo sapiens, Enrichr library LINCS L1000 Chem Pert

Set type: genes differentially expressed after treatment with a drug or compound
Resource: https://clue.io/

Up-regulated or higher (93):
CCL25, PRKAG2, FSCN1, AHR, COPS7A, GNAT1, ZXDB, CBLL1, DPM2, IRS4, KBTBD2, ANP32A, RTN3, POLE2, LCN2, DLEC1, MARS1, MSX1, PPP2R5D, ERAP1, BMP3, CALM1, DSG1, ANGPT2, XPNPEP2,
PHKB, BCR, PCK2, PACSIN3, CCKAR, GUCY1B2, APOE, INF2, HS2ST1, CEP76, BTF3P11, GRM4, CEP83, UBQLN2, ITGA10, PPARG, ZWILCH, ZSCAN5A, CCHCR1, INVS, GUF1, BRD3OS, HSD17B11, DNAI2, NPC1,
APBA1, CCL18, HEMK1, C5, ABI2, RNF34, ZNF646, ABCA6, ADA, GLP2R, GUCY1B1, BMP7, CLCNKB, ASPN, TOR1AIP1, ASCL1, SDHAF3, AKR1C2, NRF1, MVB12B, ABCA5, ZWINT, TRIM13, ZXDC, CREB1,
LSM14A, ADCY2, ABCA4, CACTIN, ZSWIM1, SNCA, CORT, IMPDH1, DNMT3L, ATP2C1, EPN2, HMOX1, EZH1, ING1, GTSE1, HPRT1, GPC4, PKP3

Down-regulated or lower (101):
- ABCC8 (ATP binding cassette subfamily C member 8)
- ACTB (actin beta)
- ACTR5 (actin related protein 5)
- ADAM5 (ADAM metallopeptidase domain 5 (pseudogene))
- ADCY1 (adenylate cyclase 1)
- ADGRE3 (adhesion G protein-coupled receptor E3)
- AGL (amylo-alpha-1,6-glucosidase and 4-alpha-glucanotransferase)
- AHCYL2 (adenosylhomocysteinase like 2)
- ALPL (alkaline phosphatase, biomineralization associated)
- AMD1 (adenosylmethionine decarboxylase 1)
- AP4S1 (adaptor related protein complex 4 subunit sigma 1)
- APAF1 (apoptotic peptidase activating factor 1)
- APPBP2 (amyloid beta precursor protein binding protein 2)
- ARHGDIB (Rho GDP dissociation inhibitor beta)
- ARMC8 (armadillo repeat containing 8)
- ASB8 (ankyrin repeat and SOCS box containing 8)
- ASNS (asparagine synthetase (glutamine-hydrolyzing))
- ASTN1 (astrotactin 1)
- ATP5MJ (ATP synthase membrane subunit j)
- ATP8B4 (ATPase phospholipid transporting 8B4 (putative))
- AURKA (aurora kinase A)
- AZGP1 (alpha-2-glycoprotein 1, zinc-binding)
- BABAM2 (BRISC and BRCA1 A complex member 2)
- BCAT1 (branched chain amino acid transaminase 1)
- BCL6 (BCL6 transcription repressor)
- C2CD2 (C2 calcium dependent domain containing 2)
- CACNA1I (calcium voltage-gated channel subunit alpha1 I)
- CACNG1 (calcium voltage-gated channel auxiliary subunit gamma 1)
- CCKBR (cholecystokinin B receptor)
- CD47 (CD47 molecule)
- CD86 (CD86 molecule)
- CDC16 (cell division cycle 16)
- CDC42 (cell division cycle 42)
- CDC42EP3 (CDC42 effector protein 3)
- CDH18 (cadherin 18)
- CDKL5 (cyclin dependent kinase like 5)
- CES3 (carboxylesterase 3)
- CRK (CRK proto-oncogene, adaptor protein)
- CRYBB1 (crystallin beta B1)
- CYP2C9 (cytochrome P450 family 2 subfamily C member 9)
- DAXX (death domain associated protein)
- DBN1 (drebrin 1)
- DCAKD (dephospho-CoA kinase domain containing)
- DDX27 (DEAD-box helicase 27)
- DEGS1 (delta 4-desaturase, sphingolipid 1)
- DLX4 (distal-less homeobox 4)
- DUSP3 (dual specificity phosphatase 3)
- DYNLL1 (dynein light chain LC8-type 1)
- EED (embryonic ectoderm development)
- ELMO1 (engulfment and cell motility 1)
- EPHA3 (EPH receptor A3)
- FERMT2 (FERM domain containing kindlin 2)
- FGFR1 (fibroblast growth factor receptor 1)
- FGFR2 (fibroblast growth factor receptor 2)
- FLAD1 (flavin adenine dinucleotide synthetase 1)
- FMO2 (flavin containing dimethylaniline monoxygenase 2)
- FOLH1 (folate hydrolase 1)
- FRAT2 (FRAT regulator of Wnt signaling pathway 2)
- FUBP1 (far upstream element binding protein 1)
- FXYD3 (FXYD domain containing ion transport regulator 3)
- GABRG2 (gamma-aminobutyric acid type A receptor subunit gamma2)
- GFI1B (growth factor independent 1B transcriptional repressor)
- GK (glycerol kinase)
- GPATCH3 (G-patch domain containing 3)
- GPX7 (glutathione peroxidase 7)
- GRM1 (glutamate metabotropic receptor 1)
- GUCY1A2 (guanylate cyclase 1 soluble subunit alpha 2)
- H2AC8 (H2A clustered histone 8)
- IL1R1 (interleukin 1 receptor type 1)
- ITPR1 (inositol 1,4,5-trisphosphate receptor type 1)
- JMJD6 (jumonji domain containing 6, arginine demethylase and lysine hydroxylase)
- KIFBP (kinesin family binding protein)
- LAMA3 (laminin subunit alpha 3)
- LINC00574 (long independently transcribed non-coding RNA 574)
- LSR (lipolysis stimulated lipoprotein receptor)
- MYL9 (myosin light chain 9)
- NALF2 (NALCN channel auxiliary factor 2)
- OXCT1 (3-oxoacid CoA-transferase 1)
- PAFAH1B3 (platelet activating factor acetylhydrolase 1b catalytic subunit 3)
- PGRMC1 (progesterone receptor membrane component 1)
- PIK3R3 (phosphoinositide-3-kinase regulatory subunit 3)
- PLEKHH3 (pleckstrin homology, MyTH4 and FERM domain containing H3)
- POP4 (POP4 ribonuclease P/MRP subunit)
- PPP1R13B (protein phosphatase 1 regulatory subunit 13B)
- PSME2 (proteasome activator subunit 2)
- PTPRC (protein tyrosine phosphatase receptor type C)
- RPL39L (ribosomal protein L39 like)
- SACK1E (scaffolding CK1 anchoring protein E)
- SATB1 (SATB homeobox 1)
- SEC61A2 (SEC61 translocon subunit alpha 2)
- SMYD3 (SET and MYND domain containing 3)
- SNHG20 (small nucleolar RNA host gene 20)
- STAT5B (signal transducer and activator of transcription 5B)
- TEDC2 (tubulin epsilon and delta complex 2)
- TFDP1 (transcription factor Dp-1)
- TGFBR2 (transforming growth factor beta receptor 2)
- WASF3 (WASP family member 3)
- ZSCAN12 (zinc finger and SCAN domain containing 12)
- ZSCAN16 (zinc finger and SCAN domain containing 16)
- ZYX (zyxin)
- ZZEF1 (zinc finger ZZ-type and EF-hand domain containing 1)
